Organism: Homo sapiens
Source: Enrichr library LINCS L1000 Chem Pert
Set type: genes differentially expressed after treatment with a drug or compound
Resource: https://clue.io/

Up-regulated or higher (43):
- ABCA1 (ATP binding cassette subfamily A member 1)
- ABHD4 (abhydrolase domain containing 4, N-acyl phospholipase B)
- ADAM28 (ADAM metallopeptidase domain 28)
- BACE2 (beta-secretase 2)
- BTG1 (BTG anti-proliferation factor 1)
- CDK19 (cyclin dependent kinase 19)
- CDKN1C (cyclin dependent kinase inhibitor 1C)
- CLU (clusterin)
- DEPTOR (DEP domain containing MTOR interacting protein)
- DNAJB2 (DnaJ heat shock protein family (Hsp40) member B2)
- ERBB3 (erb-b2 receptor tyrosine kinase 3)
- FAM117A (family with sequence similarity 117 member A)
- FOXN3 (forkhead box N3)
- H2BC5 (H2B clustered histone 5)
- HBP1 (HMG-box transcription factor 1)
- HECA (HECA ribonucleoprotein granule regulator)
- HLA-E (major histocompatibility complex, class I, E)
- IFITM1 (interferon induced transmembrane protein 1)
- IGF2BP3 (insulin like growth factor 2 mRNA binding protein 3)
- ISG20 (interferon stimulated exonuclease gene 20)
- LGALS8 (galectin 8)
- MAN2A1 (mannosidase alpha class 2A member 1)
- MAP7 (microtubule associated protein 7)
- MXI1 (MAX interactor 1, dimerization protein)
- NDRG1 (N-myc downstream regulated 1)
- OPTN (optineurin)
- PLSCR1 (phospholipid scramblase 1)
- PTCH1 (patched 1)
- RALGDS (ral guanine nucleotide dissociation stimulator)
- RGS1 (regulator of G protein signaling 1)
- RGS5 (regulator of G protein signaling 5)
- RNF103 (ring finger protein 103)
- SAT1 (spermidine/spermine N1-acetyltransferase 1)
- SCGB2A1 (secretoglobin family 2A member 1)
- SELENOP (selenoprotein P)
- SNHG32 (small nucleolar RNA host gene 32)
- SOX4 (SRY-box transcription factor 4)
- SPAG4 (sperm associated antigen 4)
- TPP1 (tripeptidyl peptidase 1)
- TRIM22 (tripartite motif containing 22)
- TXNIP (thioredoxin interacting protein)
- YPEL5 (yippee like 5)
- ZNF91 (zinc finger protein 91)

Down-regulated or lower (73):
DTL, RPN1, CYP27B1, DCTPP1, ATP1B1, PKM, MCM3, YWHAQ, LIMCH1, CDC25A, UBE2E3, MAP1B, TARBP1, PRPS1, PCNA, RANBP1, CCT2, NME1, G6PD, ACOT7, TACSTD2, HSPD1, PYCR1, AKR1C1, TRIM16,
ENO1, RGCC, CDK4, HMGB1, AKR1C3, G0S2, RBM3, CKS1B, NET1, MMP12, FBP1, FABP7, PFN2, ITGAM, PGD, P4HB, IGL, KRT14, NRIP1, KRT7, RRM2, CYB5A, EED, MYBL2, RFC2,
CSTA, SMC1A, HPRT1, PGM1, NTRK2, MGP, LTF, GPI, PNP, BZW2, S100A7, EIF5A, UCHL1, TYMS, SPINT2, AKR1C2, HSPH1, PGRMC1, CSE1L, SFN, RFC3, SNRPE, FGFR2

Set: LJP005 BT20 24H-torin-2-0.37
